Organism: Homo sapiens
Source: Harmonizome dataset CM4AI KOLF21J CRISPRi Gene Perturbation Atlas
Set type: gene perturbation
Association: gene-gene perturbation associations by differential expression of gene A following perturbation of gene B
Measurement: gene expression by RNA-seq

Increased expression (276):
OR4N2 MIA GLP2R CORO6 PTGS2 MYO1A MYOG NPFF OR2B11 CSNK2A3 CCR8 ATOH8 IL2RA CX3CR1 DRGX SHE COPZ2 PCDHB11 PNOC MUC20 AMBN AWAT2 KRT72 ITIH2 HES2
STEAP4 IRX3 TUBA4B ICAM2 CLEC6A VWC2L TRPA1 ANGPTL3 PPP1R3G XCR1 OR10G8 LTK LRRC73 EMCN FGF9 PLB1 BTBD16 ST8SIA4 PRSS21 ALG10B BLNK RHOJ RHOV TGM6 SLC6A18
CAMP LAPTM5 CD160 PDYN FOXA1 HES4 TMPRSS11F UPB1 RRAD SLC25A41 CD209 RXFP1 COL7A1 SLC6A1 FAM167A ZNF503 AKR7L MS4A4E GPR162 GPR52 SLC26A9 NIPSNAP3B SKOR1 HNF4A TKTL1
OR2A5 SERF1A ATP13A4 SFTPB TPSD1 ABCG5 BHLHE40 GUCY2F PCDH8 SMIM9 SPINT3 GIMAP4 P2RY6 UCP1 SLC15A5 TBX20 LYVE1 TAS2R31 OR2A25 MYEOV MUSK TNFSF18 CRIP1 CBX8 VXN
STOML1 KLK7 CATSPERZ GSTT4 CHRNA6 PTPN22 GARIN4 SPEF1 CRYBA1 PATE4 TEX19 ALDH3B1 SNX31 CCDC27 EMP1 KASH5 CPLANE2 TTC9B TAFA3 APBB1IP VWA3A ANKRD55 GFRAL AKAIN1 DDI1
IRF2-DT STRIT1 LGALS9C CNGB1 ZNF835 TRIML1 GOLGA8H GCNT3 OR52N2 PVALEF MSMP LYZ OR4D1 UBXN10 LYPD5 SEL1L2 QRFP MYLK2 LGALS14 LY6G6D H3C14 SLC14A1 GATA3 POTEI MST1
ACTR3C AOC3 BATF2 DNAJC22 CD177 PROC ADRB3 ACSL5 ASB5 KCNJ15 C22orf23 A1CF IMPG1 PTPN7 THEM5 FOXP3 GRAPL DOK7 CACNA2D4 CD8A PMP2 SLC2A5 SPRR2F PCDHGA9 S100Z
KLF1 SLC7A9 ANGPTL8 HPD HPX TAMALIN CD52 C1QTNF12 CLRN2 CLRN1 SHOX2 MR1 ERICH6 TMIGD1 LCT ST6GALNAC2 SERPINB11 BGN AQP4 APOC3 PUS10 LBHD1 TRIM17 CYSRT1 SULT1A2
SPATC1 ZNF793 HIF1AN RPL9 FGF22 LRP8 GULP1 SLC5A3 ARSJ ATG5 NEB SLC25A23 CHP2 RIN1 TMSB15C RAD9B PANX2 PRH1-TAS2R14 LTC4S ADAM17 GEM UBOX5 ZFP14 ARLN HAGH
ANKRD33B GRID2 M1AP TM9SF2 CHAC2 ABRA LMO2 TRAPPC4 CAMKMT MEF2B CHRNB4 KCNB2 PSTK HRH4 DCDC2B CFAP141 EIF4A2 COL15A1 KLHL6 LAMTOR3 TTL BBS9 COG6 KDM8 CCNQ
USP9X PBX1 SETMAR NRG3 LSM10 BUB1B-PAK6 AGPAT2 EFHC2 ZNF280C TCF19 RHBDL3 MYO1D OLFM1 AVL9 ESYT3 TMEM59L TCF24 ELL2 PITRM1 ZNF155 LMBRD2 PELI2 CHST11 SPARC HESX1
UBTF

Decreased expression (112):
FAM110D, TBX22, GJA4, AQP3, ZDHHC11B, DIO1, NPIPB15, PLA2G4B, RCSD1, FRMPD2, COL12A1, SNPH, DLX4, SLC10A4, LGR6, FAM181B, ELAVL3, KLK5, PCDHGC3, MAGEL2, AOAH, AGAP3, COL9A2, AVP, CCDC163,
CRYBA4, DTX1, PNPLA7, MRM1, RILPL2, TOR2A, SLIRP, FKBP1A, RGPD6, EIF4G2, MAFF, MDN1, FSTL1, FXR1, ZNF222, ATP12A, ITGB5, OCEL1, LPAR6, OSMR, WAC, INSIG2, PGGT1B, ZHX3, RNF152,
RAD54L2, ILKAP, PLRG1, FOXB1, SPATA17, DKKL1, AIFM2, CALM1, COTL1, CERCAM, RUBCNL, GNPTG, AKAP5, KLF4, FTCD, GSN, ABCB4, RBM4B, GLRA1, RNASE4, JUNB, IFI6, ATP5MC2, SRPRA, OTOA,
UAP1L1, DBT, NBPF26, POLA2, HLCS, ZNF649, RPL35, B3GNT2, MCM8, SLC30A9, PAPOLG, PRRG3, SSRP1, PLA2G3, CRIPTO3, PNCK, LCMT2, SPC25, H4C4, FAAP24, ZCCHC7, PET100, KRI1, ISCA1, CASP8AP2,
ZBED3, ERAP1, TPMT, PGAM5, GANAB, DCLRE1C, SIGLEC10, HDDC2, CCNK, PPP1R15B, KLHDC9, NRARP

Gene set: ARPC5L
actin related protein 2/3 complex, subunit 5-like.  (NCBI Entrez Gene Database, 81873)
